Organism: Homo sapiens
Source: Harmonizome dataset Carcinogenome Chemical Perturbation Carcinogenicity Signatures
Set type: small molecule perturbation
Association: gene-small molecule perturbation associations by differential expression of gene following small molecule perturbation
Measurement: gene expression by L1000 assay

Increased expression (98):
- SPAG4 (sperm associated antigen 4)
- GPER1 (G protein-coupled estrogen receptor 1)
- GRB10 (growth factor receptor bound protein 10)
- PEX11A (peroxisomal biogenesis factor 11 alpha)
- CRELD2 (CRELD disulfide isomerase 2)
- CHN1 (chimerin 1)
- LMF2 (lipase maturation factor 2)
- MYC (MYC proto-oncogene, bHLH transcription factor)
- COQ8A (coenzyme Q8A)
- HMGA2 (high mobility group AT-hook 2)
- PLP2 (proteolipid protein 2)
- SCCPDH (saccharopine dehydrogenase (putative))
- ACAA1 (acetyl-CoA acyltransferase 1)
- TMEM50A (transmembrane protein 50A)
- CYB5R3 (cytochrome b5 reductase 3)
- EIF2D (eukaryotic translation initiation factor 2D)
- CXCL2 (C-X-C motif chemokine ligand 2)
- RBKS (ribokinase)
- IL1B (interleukin 1 beta)
- IRS1 (insulin receptor substrate 1)
- TNIP1 (TNFAIP3 interacting protein 1)
- LYRM4 (LYR motif containing 4)
- LNX1 (ligand of numb-protein X 1)
- THBS3 (thrombospondin 3)
- KIAA0930 (KIAA0930)
- ATXN10 (ataxin 10)
- SQOR (sulfide quinone oxidoreductase)
- DET1 (DET1 partner of COP1 E3 ubiquitin ligase)
- CCDC85B (coiled-coil domain containing 85B)
- F5 (coagulation factor V)
- FAM3C (FAM3 metabolism regulating signaling molecule C)
- ERLIN2 (ER lipid raft associated 2)
- RALGDS (ral guanine nucleotide dissociation stimulator)
- HDAC4 (histone deacetylase 4)
- DAPL1 (death associated protein like 1)
- PHB2 (prohibitin 2)
- CADM1 (cell adhesion molecule 1)
- TNFRSF6B (TNF receptor superfamily member 6b)
- KLHDC2 (kelch domain containing 2)
- ASPSCR1 (ASPSCR1 tether for SLC2A4, UBX domain containing)
- AOX1 (aldehyde oxidase 1)
- PXDC1 (PX domain containing 1)
- HSD17B2 (hydroxysteroid 17-beta dehydrogenase 2)
- XKR8 (XK related 8)
- MTG1 (mitochondrial ribosome associated GTPase 1)
- FRMD4A (FERM domain containing 4A)
- ASAP2 (ArfGAP with SH3 domain, ankyrin repeat and PH domain 2)
- STX7 (syntaxin 7)
- CHD1L (chromodomain helicase DNA binding protein 1 like)
- CUZD1 (CUB and zona pellucida like domains 1)
- PACSIN2 (protein kinase C and casein kinase substrate in neurons 2)
- ITGB5 (integrin subunit beta 5)
- CIRBP (cold inducible RNA binding protein)
- COL17A1 (collagen type XVII alpha 1 chain)
- CCN5 (cellular communication network factor 5)
- DUSP6 (dual specificity phosphatase 6)
- CDC45 (cell division cycle 45)
- ACKR3 (atypical chemokine receptor 3)
- BPHL (biphenyl hydrolase like)
- NBAS (NBAS subunit of NRZ tethering complex)
- CSPG4 (chondroitin sulfate proteoglycan 4)
- NINL (ninein like)
- LRRC61 (leucine rich repeat containing 61)
- PDIA2 (protein disulfide isomerase family A member 2)
- ADGRG6 (adhesion G protein-coupled receptor G6)
- HDLBP (high density lipoprotein binding protein)
- SETD6 (SET domain containing 6, protein lysine methyltransferase)
- DRC3 (dynein regulatory complex subunit 3)
- TMEM222 (transmembrane protein 222)
- QARS1 (glutaminyl-tRNA synthetase 1)
- WDR19 (WD repeat domain 19)
- ARSA (arylsulfatase A)
- KCNK2 (potassium two pore domain channel subfamily K member 2)
- PPM1G (protein phosphatase, Mg2+/Mn2+ dependent 1G)
- RNF123 (ring finger protein 123)
- ST6GALNAC2 (ST6 N-acetylgalactosaminide alpha-2,6-sialyltransferase 2)
- UCKL1 (uridine-cytidine kinase 1 like 1)
- ST13 (ST13 Hsp70 interacting protein)
- ADRB2 (adrenoceptor beta 2)
- COL9A1 (collagen type IX alpha 1 chain)
- FHL2 (four and a half LIM domains 2)
- CLCA2 (chloride channel accessory 2)
- PIGV (phosphatidylinositol glycan anchor biosynthesis class V)
- DCTN1 (dynactin subunit 1)
- FAAP100 (FA core complex associated protein 100)
- MATN1 (matrilin 1)
- CHKB (choline kinase beta)
- ANXA10 (annexin A10)
- AGBL5 (AGBL carboxypeptidase 5)
- DNAJC4 (DnaJ heat shock protein family (Hsp40) member C4)
- ADSL (adenylosuccinate lyase)
- ERVMER34-1 (endogenous retrovirus group MER34 member 1, envelope)
- PWP1 (PWP1 homolog, endonuclein)
- HIVEP1 (HIVEP zinc finger 1)
- SOD3 (superoxide dismutase 3)
- ADH6 (alcohol dehydrogenase 6 (class V))
- WIF1 (Wnt inhibitory factor 1)
- CPQ (carboxypeptidase Q)

Decreased expression (126):
- ANKRD10 (ankyrin repeat domain 10)
- PSMB8 (proteasome 20S subunit beta 8)
- NSDHL (NAD(P) dependent 3-beta-hydroxysteroid dehydrogenase NSDHL)
- HMG20B (high mobility group 20B)
- DHRS7 (dehydrogenase/reductase 7)
- CRK (CRK proto-oncogene, adaptor protein)
- PUF60 (poly(U) binding splicing factor 60)
- NPDC1 (neural proliferation, differentiation and control 1)
- CLPX (caseinolytic mitochondrial matrix peptidase chaperone subunit X)
- HSPB1 (heat shock protein family B (small) member 1)
- CD81 (CD81 molecule)
- KRT14 (keratin 14)
- CHMP4B (charged multivesicular body protein 4B)
- VBP1 (VHL binding protein 1)
- S100A4 (S100 calcium binding protein A4)
- INSIG1 (insulin induced gene 1)
- EIF5 (eukaryotic translation initiation factor 5)
- ITGAE (integrin subunit alpha E)
- DDIT4 (DNA damage inducible transcript 4)
- ANXA2 (annexin A2)
- MTERF3 (mitochondrial transcription termination factor 3)
- ARFIP2 (ARF interacting protein 2)
- MLLT11 (MLLT11 transcription factor 7 cofactor)
- ASNS (asparagine synthetase (glutamine-hydrolyzing))
- OXSR1 (oxidative stress responsive kinase 1)
- PSMC6 (proteasome 26S subunit, ATPase 6)
- ALDOC (aldolase, fructose-bisphosphate C)
- PRR15L (proline rich 15 like)
- RBM34 (RNA binding motif protein 34)
- ATP6V0B (ATPase H+ transporting V0 subunit b)
- TGDS (TDP-glucose 4,6-dehydratase)
- GSDMD (gasdermin D)
- TPM4 (tropomyosin 4)
- HSD17B11 (hydroxysteroid 17-beta dehydrogenase 11)
- TRIM38 (tripartite motif containing 38)
- ZNF430 (zinc finger protein 430)
- MTMR6 (myotubularin related protein 6)
- VAMP7 (vesicle associated membrane protein 7)
- ZNF274 (zinc finger protein 274)
- HERC6 (HECT and RLD domain containing E3 ubiquitin protein ligase family member 6)
- TMEM126B (transmembrane protein 126B)
- LDHD (lactate dehydrogenase D)
- SSR4 (signal sequence receptor subunit 4)
- EMD (emerin)
- NELL1 (neural EGFL like 1)
- INPP1 (inositol polyphosphate-1-phosphatase)
- TUBA4A (tubulin alpha 4a)
- SLC22A3 (solute carrier family 22 member 3)
- BRCC3 (BRCA1/BRCA2-containing complex subunit 3)
- CGRRF1 (cell growth regulator with ring finger domain 1)
- YY1AP1 (YY1 associated protein 1)
- TRIB3 (tribbles pseudokinase 3)
- FKBP14 (FKBP prolyl isomerase 14)
- P2RX5 (purinergic receptor P2X 5)
- CEACAM5 (CEA cell adhesion molecule 5)
- PPID (peptidylprolyl isomerase D)
- UBE2V2 (ubiquitin conjugating enzyme E2 V2)
- NLRP2B (NLR family pyrin domain containing 2B)
- TARS1 (threonyl-tRNA synthetase 1)
- BCAP31 (B cell receptor associated protein 31)
- AARS1 (alanyl-tRNA synthetase 1)
- ECHDC1 (ethylmalonyl-CoA decarboxylase 1)
- KRT18 (keratin 18)
- INTS8 (integrator complex subunit 8)
- TRAK2 (trafficking kinesin protein 2)
- EXOSC8 (exosome component 8)
- STAP2 (signal transducing adaptor family member 2)
- ITCH (itchy E3 ubiquitin protein ligase)
- SLC3A2 (solute carrier family 3 member 2)
- IRAK1 (interleukin 1 receptor associated kinase 1)
- GTPBP8 (GTP binding protein 8)
- MSMO1 (methylsterol monooxygenase 1)
- RNASE7 (ribonuclease A family member 7)
- DHCR7 (7-dehydrocholesterol reductase)
- CDC42SE1 (CDC42 small effector 1)
- RCOR3 (REST corepressor 3)
- SELENOT (selenoprotein T)
- DENND4C (DENN domain containing 4C)
- TYW2 (tRNA wybutosine-synthesizing protein 2)
- PSMD14 (proteasome 26S subunit, non-ATPase 14)
- HSD17B7 (hydroxysteroid 17-beta dehydrogenase 7)
- LBR (lamin B receptor)
- CBR3 (carbonyl reductase 3)
- YAF2 (YY1 associated factor 2)
- INPPL1 (inositol polyphosphate phosphatase like 1)
- CISD1 (CDGSH iron sulfur domain 1)
- ARMCX5 (armadillo repeat containing X-linked 5)
- SERPINH1 (serpin family H member 1)
- AGL (amylo-alpha-1,6-glucosidase and 4-alpha-glucanotransferase)
- NUP58 (nucleoporin 58)
- KYAT3 (kynurenine aminotransferase 3)
- PLS1 (plastin 1)
- DHX29 (DExH-box helicase 29)
- COPS5 (COP9 signalosome subunit 5)
- PFN1 (profilin 1)
- INPP4B (inositol polyphosphate-4-phosphatase type II B)
- SESN1 (sestrin 1)
- GRAMD1B (GRAM domain containing 1B)
- BTN2A1 (butyrophilin subfamily 2 member A1)
- SH3D19 (SH3 domain containing 19)
- SLC25A46 (solute carrier family 25 member 46)
- DNAJC15 (DnaJ heat shock protein family (Hsp40) member C15)
- AGPS (alkylglycerone phosphate synthase)
- ING1 (inhibitor of growth family member 1)
- PITPNA (phosphatidylinositol transfer protein alpha)
- ZMPSTE24 (zinc metallopeptidase STE24)
- PSMB6 (proteasome 20S subunit beta 6)
- OSMR (oncostatin M receptor)
- CLTC (clathrin heavy chain)
- DNAJB1 (DnaJ heat shock protein family (Hsp40) member B1)
- SLC35A1 (solute carrier family 35 member A1)
- GTF2A2 (general transcription factor IIA subunit 2)
- IDH3G (isocitrate dehydrogenase (NAD(+)) 3 non-catalytic subunit gamma)
- TMEM87A (transmembrane protein 87A)
- TICAM1 (TIR domain containing adaptor molecule 1)
- NSUN3 (NOP2/Sun RNA methyltransferase 3)
- PRKCB (protein kinase C beta)
- PSMA4 (proteasome 20S subunit alpha 4)
- GRINA (glutamate ionotropic receptor NMDA type subunit associated protein 1)
- PTS (6-pyruvoyltetrahydropterin synthase)
- NEFH (neurofilament heavy chain)
- COQ10B (coenzyme Q10B)
- AP5M1 (adaptor related protein complex 5 subunit mu 1)
- SAP30BP (SAP30 binding protein)
- ANAPC10 (anaphase promoting complex subunit 10)
- POLG2 (DNA polymerase gamma 2, accessory subunit)

Gene list: CRCGN015_MCF10A.TP53.M_24H:G18
sirolimus 1.11 um perturbation at 24 h in MCF10A.TP53.M (Carcinogenome)
